# CPC014 VCAP 6H-BRD-A06929388-10.0

Organism: Homo sapiens
Source: Enrichr library LINCS L1000 Chem Pert
Set type: genes differentially expressed after treatment with a drug or compound
Resource: https://clue.io/

Up-regulated or higher (24):
PRDM16, APMAP, MFNG, LHX1, NRXN3, HEG1, NPM1, IGFBP1, H2BC8, NCAPD2, PRNP, LAMP2, HAVCR1, PRKCI, PTK2B, ADCK2, COPS7B, COPS8, ALDH18A1, NPM3, EZH2, PKLR, ARHGAP19, PRDX6

Down-regulated or lower (11):
- PRKACA (protein kinase cAMP-activated catalytic subunit alpha)
- ZNF862 (zinc finger protein 862)
- ARL3 (ARF like GTPase 3)
- BRCA2 (BRCA2 DNA repair associated)
- ALDH3B1 (aldehyde dehydrogenase 3 family member B1)
- C2 (complement C2)
- ADAM23 (ADAM metallopeptidase domain 23)
- FLT1 (fms related receptor tyrosine kinase 1)
- GRIN1 (glutamate ionotropic receptor NMDA type subunit 1)
- ASIC2 (acid sensing ion channel subunit 2)
- EPHB1 (EPH receptor B1)
